Experiment: TCF3 KO MOUSE GSE19923 CREEDSID GENE 2167 DOWN
Species: Mus musculus (genes given as human orthologs)
Database: ChEA3 benchmark signatures
Content: genes that go down after a single transcription factor is knocked out, knocked down or overexpressed (GEO study)

Genes (244):
ABCC5 ABCG1 ACAA2 ACP5 ACTB ACTG1 AGFG2 AGTRAP ALDOA ANKRD6 ANXA2 ANXA5 AQP11 ARHGAP45 ARL6IP1 ARPC5 ASF1B ATP10A ATP5F1A ATP5F1B ATP5F1C ATP5F1D ATP5PF ATXN10 BABAM1
BCL11B BMF BTG1 BTG2 BUB1B CACNA1E CALM2 CALM3 CAP1 CARMIL2 CCM2 CCNA2 CCND3 CCT2 CD3D CD3E CD3G CD5 CD52 CD8A CD8B CDCA4 CDCA7 CDV3 CFL1
CHTF8 CLDN4 CLIC1 CMAHP CNN3 COLQ CORO1A CORO1B CSNK2B CSRNP1 CSRP1 CTBP1 CTSD CXCR4 CYBA DAPK1 DDX3Y DESI1 DHRS3 DNAI4 DNAJC15 DNTT DOCK2 EDEM1 EDF1
EEF1A1 EEF2 EIF3H EMC3 ENDOU EPSTI1 ETS2 FAM78A FBXL14 FXYD5 GBP4 GIMAP6 GNAI2 GNB1 GPX4 GRAMD2B H1-1 H2AC7 H2AZ2 H2BC14 H2BC3 H2BC7 H2BC9 H3C10 H3C11
H3C3 H4C1 H4C3 H4C4 H4C6 H4C9 HDAC7 HDGF HM13 HMGB2 HNRNPA0 HNRNPF IFNGR1 ILK ITGA4 JPT1 JUND KCNN4 LAMP1 LAPTM5 LAT LBR LCK LDHA LDHB
LDLRAD3 LDLRAD4 LEPROTL1 LGALS9 LIG4 LMAN2L LMO4 LPAR6 LRRC8C LY6D LY6E MAP4K2 MBNL1 MDH2 MEF2A MIER1 MKI67 MPRIP MRPS23 MXD4 MYL12B NABP1 NAP1L4 NDRG3 NFATC3
NFKBIA NONO NR3C1 NSA2 PARK7 PCBP1 PCBP2 PCNP PIGQ PLEKHB2 PLK1 PLXDC1 PLXND1 PPDPF PPP1CA PPP1CC PPP6R1 PREP PREX1 PSAP PSMB7 PTMA PTP4A3 PTPRCAP RAB6B
RAC2 RAG1 RANBP1 RASGRP1 RBM8A RCC2 RETREG3 RGS10 RHOA RMRP RNA28S5 RNASEK RNF167 RNF169 RNF187 RORC RPL13A RPLP0 RPS26 RRM2 RTN3 SARAF SATB1 SCARNA17 SELENOF
SELPLG SEPTIN11 SERINC3 SERINC5 SIN3B SLC16A5 SLC49A4 SLC6A19 SMARCD2 SMDT1 SMOC1 SNORA61 SNORD104 SNRPA SOAT1 SPINT2 SPOP SQSTM1 SRSF2 STX6 SUB1 TCF3 TCF7 TDRD5 TECPR1
THY1 TLE5 TMEM229B TMEM50A TPT1 TRAV12-2 TRPC4AP TSC22D4 TSPAN13 TUBA1A TUBA1B UBA1 UBL5 UTP25 WDR1 XBP1 XRCC6 YWHAH YWHAZ
